Organism: Homo sapiens
Source: Enrichr library HDSigDB Human 2021
Set type: gene signatures collected for Huntington's disease research
Resource: https://www.hdinhd.org/

Genes (220):
DRG1, EHD1, RAB1B, HSD17B6, TECR, RAB1A, EHD3, WASHC2A, APOA2, RAB7A, FKBP2, WASHC1, TM9SF4, ARPC5, WASHC4, HSD17B13, NAPA, ARPC4, GNB1, LMAN1, EEA1, CYP2C18, FIS1, SEC22B, GSTA3,
MAN1A1, SNX27, EEF1A2, KNG1, EIF5A, RPS25, CAPRIN1, LGALS9, APOC3, TMED10, CYP2D7, WASHC2C, RPL15, DDX1, RAP1A, KRT6A, APOA4, STRA6LP, CYP2D6, H2AX, RAB5B, ACTR1A, ACTR3, ANXA6, RAB1C,
RPS3, SERPINA1, CCT4, CLPTM1, FAM3C, GLYCTK, RAB21, SND1, RAB6A, CFB, COPA, RPL38, SEC23A, ARPC2, H2AC19, CISD1, TM7SF2, NSF, ST3GAL4, RPS14, PABPC4, KRT73, CCDC22, COPE, FARSB,
DDX3X, NAA15, RPSA, COPZ1, RPS18, ECHDC1, TMED4, KRT6B, ACAT2, DNM1L, BET1, TMED7-TICAM2, CRYZ, LMAN2, CYP8B1, PABPC1, RPS10, G3BP1, RPL9, LGALS9C, USO1, EIF4G3, MAN2A1, CCT8, SNX2,
EIF4G1, FXR1, RAB10, CAPZB, RPS11, KRT6C, HAGH, TMBIM6, XYLB, CYP2A13, KRT5, RPL6, MGAT2, CES1, FGB, PKLR, TMED7, CYP2A6, TMT1A, WASH6P, VPS26A, RPSA2, PABPC3, SRSF2, KRT72,
RPL23A, RPL32, CAPZA1, CYP2C19, HNRNPK, CES1P1, GSTA1, GNAO1, APOA5, GSTA5, TCP1, KRT1, ATXN2, DDX5, RAB8A, KRT78, COMMD9, SEC24C, RPS3A, AP2A1, WASH2P, C3, WASH4P, EEF1A1P5, ITIH4,
BSG, SNX1, APOA1, PSMD9, GNA11, COMMD5, DDX3Y, FAM120A, APOE, MRPL50, RPS8, IRGM, CAPZA2, B4GALT1, STX16, DYNLL1, CYP2A7, TSLIG3A, COQ8A, TGOLN2, RPS9, GOLPH3, DPP4, SERPING1, CFH,
H2AC18, SEC13, AMDHD1, ALB, RPL10A, RPS7, ABCB11, GNB2, GSTA2, WASHC3, NUCB1, AGPAT2, LGALS9B, DHCR24, RAB18, RDH11, SEC24D, EIF4B, RDH16, ALDOC, CYP4F3, SEPTIN7, RPS2, CLU, CCDC93,
RAB6C, WASH3P, RAB6D, STBD1, ACBD3, TMT1B, TMED9, TTR, EEF1A1, EIF5AL1, FMO5, RTN3, NPM1, RPL3, RTRAF, HNRNPD, DNAJA1, DTX3L, GLTPD2, CYP2C9

Set: Endoplasmic reticulum/Golgi Vesicle Protein Composition PMID16615899
Study: PMID:16615899
